Set: Human Blood Methylation Profiling In Fragile X Syndrome GSE41273
Species: Homo sapiens
Database: Enrichr library HDSigDB Human 2021
Study: GSE41273
Set type: gene signatures collected for Huntington's disease research
Resource: https://www.hdinhd.org/

Genes (10):
- ATP10A (ATPase phospholipid transporting 10A (putative))
- CACNA1G (calcium voltage-gated channel subunit alpha1 G)
- CCDC85B (coiled-coil domain containing 85B)
- FMR1 (fragile X messenger ribonucleoprotein 1)
- KGD4 (alpha-ketoglutarate dehydrogenase subunit 4)
- MAPK1 (mitogen-activated protein kinase 1)
- PRDM16 (PR/SET domain 16)
- RCCD1 (RCC1 domain containing 1)
- SEMA4D (semaphorin 4D)
- SMARCA4 (SWI/SNF related BAF chromatin remodeling complex subunit ATPase 4)
